# GATA5 KO MOUSE GSE47425 CREEDSID GENE 77

Organism: Mus musculus
Source: Enrichr library TF Perturbations Followed by Expression
Set type: genes differentially expressed after knockdown, knockout, mutation or overexpression of the named gene
Resource: http://www.ncbi.nlm.nih.gov/geo/

Up-regulated or higher (126):
- Abcc4 (ATP-binding cassette, sub-family C member 4)
- Acvr2a (activin receptor IIA)
- Adamdec1 (ADAM-like, decysin 1)
- Adamts20 (ADAM metallopeptidase with thrombospondin type 1 motif 20)
- ADGRE4P
- Adgrg2 (adhesion G protein-coupled receptor G2)
- Alb (albumin)
- Aldh5a1 (aldhehyde dehydrogenase family 5, subfamily A1)
- Alox12 (arachidonate 12-lipoxygenase)
- Ap4m1 (adaptor-related protein complex AP-4, mu 1)
- Bank1 (B cell scaffold protein with ankyrin repeats 1)
- Blk (Blk proto-oncogene, Src family tyrosine kinase)
- Bpifa1 (BPI fold containing family A, member 1)
- Btla (B and T lymphocyte associated)
- Carns1 (carnosine synthase 1)
- Casp4 (caspase 4, apoptosis-related cysteine peptidase)
- Ccdc122 (coiled-coil domain containing 122)
- Ccdc62 (coiled-coil domain containing 62)
- Cckar (cholecystokinin A receptor)
- Cd19 (CD19 antigen)
- Cd300lb (CD300 molecule like family member B)
- Cd300lf (CD300 molecule like family member F)
- Cd72 (CD72 antigen)
- Cdc14b (CDC14 cell division cycle 14B)
- Cdh26 (cadherin-like 26)
- Cdkn2b (cyclin dependent kinase inhibitor 2B)
- Chac1 (ChaC, cation transport regulator 1)
- Cirbp (cold inducible RNA binding protein)
- Cldn23 (claudin 23)
- Clec12b (C-type lectin domain family 12, member B)
- Clec1b (C-type lectin domain family 1, member b)
- Cntn1 (contactin 1)
- Col20a1 (collagen, type XX, alpha 1)
- Crisp1 (cysteine-rich secretory protein 1)
- Crispld1 (cysteine-rich secretory protein LCCL domain containing 1)
- Ctse (cathepsin E)
- Ctsw (cathepsin W)
- Cuzd1 (CUB and zona pellucida-like domains 1)
- Ddx3y (DEAD box helicase 3, Y-linked)
- Defb1 (defensin beta 1)
- DEFB4A
- Dhtkd1 (dehydrogenase E1 and transketolase domain containing 1)
- Efcab7 (EF-hand calcium binding domain 7)
- Egr1 (early growth response 1)
- Eppk1 (epiplakin 1)
- Esm1 (endothelial cell-specific molecule 1)
- F5 (coagulation factor V)
- Fam120aos (family with sequence similarity 120A, opposite strand)
- Fcmr (Fc fragment of IgM receptor)
- Fga (fibrinogen alpha chain)
- Fkbp1b (FK506 binding protein 1b)
- Fos (Fos proto-oncogene, AP-1 transcription factor subunit)
- Fyb1 (FYN binding protein 1)
- Gna14 (guanine nucleotide binding protein, alpha 14)
- Gp1bb (glycoprotein Ib, beta polypeptide)
- H1f2 (H1.2 linker histone, cluster member)
- Hamp (hepcidin antimicrobial peptide)
- Hpcal4 (hippocalcin-like 4)
- Hspb6 (heat shock protein family B (small) member 6)
- Htra4 (HtrA serine peptidase 4)
- Irag2 (inositol 1,4,5-triphosphate receptor associated 2)
- Kctd14 (potassium channel tetramerisation domain containing 14)
- Kdm5d (lysine demethylase 5D)
- Lacc1 (laccase domain containing 1)
- Lilrb4a (leukocyte immunoglobulin-like receptor, subfamily B, member 4A)
- Lrguk (leucine-rich repeats and guanylate kinase domain containing)
- Lst1 (leukocyte specific transcript 1)
- Ltf (lactotransferrin)
- Mansc1 (MANSC domain containing 1)
- Mgst2 (microsomal glutathione S-transferase 2)
- Mir22hg (Mir22 host gene (non-protein coding))
- Pfn2 (profilin 2)
- Ms4a1 (membrane-spanning 4-domains, subfamily A, member 1)
- Mthfd1 (methylenetetrahydrofolate dehydrogenase (NADP+ dependent), methenyltetrahydrofolate cyclohydrolase, formyltetrahydrofolate synthase)
- Myh7 (myosin, heavy polypeptide 7, cardiac muscle, beta)
- Nr3c2 (nuclear receptor subfamily 3, group C, member 2)
- Nrgn (neurogranin)
- Ntan1 (N-terminal Asn amidase)
- Ofd1 (OFD1, centriole and centriolar satellite protein)
- Oscp1 (organic solute carrier partner 1)
- Parp11 (poly (ADP-ribose) polymerase family, member 11)
- Pate4 (prostate and testis expressed 4)
- Pf4 (platelet factor 4)
- Pih1d2 (PIH1 domain containing 2)
- Plac8 (placenta-specific 8)
- Plch1 (phospholipase C, eta 1)
- Poln (DNA polymerase N)
- Ppbp (pro-platelet basic protein)
- Ppil6 (peptidylprolyl isomerase (cyclophilin)-like 6)
- Prkag3 (protein kinase, AMP-activated, gamma 3 non-catalytic subunit)
- Ptpn20 (protein tyrosine phosphatase, non-receptor type 20)
- Rfx5 (regulatory factor X, 5 (influences HLA class II expression))
- Rpgr (retinitis pigmentosa GTPase regulator)
- Samhd1 (SAM domain and HD domain, 1)
- Scara3 (scavenger receptor class A, member 3)
- Scart1 (scavenger receptor family member expressed on T cells 1)
- Serpina7 (serine (or cysteine) peptidase inhibitor, clade A (alpha-1 antiproteinase, antitrypsin), member 7)
- Sft2d3 (SFT2 domain containing 3)
- Slc25a53 (solute carrier family 25, member 53)
- Slc35d2 (solute carrier family 35, member D2)
- Sat2 (spermidine/spermine N1-acetyl transferase 2)
- Slc38a6 (solute carrier family 38, member 6)
- Spink8 (serine peptidase inhibitor, Kazal type 8)
- Stx11 (syntaxin 11)
- SULT1D1P
- Sybu (syntabulin (syntaxin-interacting))
- Thy1 (thymus cell antigen 1, theta)
- Timp4 (tissue inhibitor of metalloproteinase 4)
- Tlr1 (toll-like receptor 1)
- Tmem203 (transmembrane protein 203)
- Tmem40 (transmembrane protein 40)
- Tnfrsf13c (tumor necrosis factor receptor superfamily, member 13c)
- Tpd52l1 (tumor protein D52-like 1)
- Trim5 (tripartite motif-containing 5)
- Tspyl4 (TSPY-like 4)
- Ttc39a (tetratricopeptide repeat domain 39A)
- Ttc6 (tetratricopeptide repeat domain 6)
- Ttr (transthyretin)
- Tubb1 (tubulin, beta 1 class VI)
- Uqcc5 (ubiquinol-cytochrome c reductase complex assembly factor 5)
- Uty (ubiquitously transcribed tetratricopeptide repeat containing, Y-linked)
- Blm (Bloom syndrome, RecQ like helicase)
- Zbtb22 (zinc finger and BTB domain containing 22)
- Zfand4 (zinc finger, AN1-type domain 4)
- Zfp69 (zinc finger protein 69)
- Zgrf1 (zinc finger, GRF-type containing 1)

Down-regulated or lower (321):
Aamp, Acin1, Acot1, Actb, Acvrl1, Adap2, Adipoq, Afg2b, Agap3, Ago2, AHSA2P, Aldh1a2, Ang, Ap2s1, Apbb1, Apoe, Aqp1, Por, Arrb1, Bnc1, Aspn, Atf5, Atg101, Atp5f1b, Atp6v1f,
B4galt4, Bach2, Bag3, Bcam, Blcap, Bmper, Bsg, Bst2, C1qc, Cacybp, Camk1, Cbx6, Ccdc117, Ccdc25, Ccl17, Ccnd2, Ccnk, Ccnt1, Cct7, Cd34, Cd48, Cdc42bpb, Cdc42ep1, Cdkn1a, Cdkn2d,
Cdr2, Cebpa, Cemip2, Chchd2, Chka, Chordc1, Chtf8, CLCA3P, Cldn18, Cldn25, Cpeb1, Creld2, Crybg1, Csrp1, Ctsd, Ctsz, Cxcr4, Cyp1a1, Cyp26b1, Dapk1, Dbt, Ddit4, Derl2, Dnaja1, Dnajb1,
Dnajb14, Dnajc3, Dnttip2, Drap1, Dusp14, Dynll1, Echs1, Egflam, Ehmt2, Eif3b, Eif5a, Elf2, Elfn1, Emcn, Enpp5, Ergic2, Fabp1, Fabp5, Fam13a, Fblim1, Fbxo30, Fcgr4, Fkbp2, Fn1, Fxyd1,
Gabarap, Gabarapl1, Galnt18, Galnt2, Gata5, Get3, Git1, Glmp, Gnb2, Gp2, Gpbp1, Gpc3, Gpihbp1, Gprin3, Gpx3, Grap, Gria1, H2bc13, Hepacam2, Hilpda, Hmgb1, Hsp90aa1, Hsp90ab1, Hsp90b1, Hspa12b,
Hspa1a, Hspa1b, Hspa8, Hspd1, Hspe1, Hsph1, Hyal2, Id1, Il5, Irak2, Itgb1bp1, Josd1, Jup, Kars1, Kat5, Kctd10, Kif5b, Klf11, Klf2, Klhl29, Klhl42, Kmt2a, Lap3, Lgals9, Lgmn,
Lmo4, Lrat, Lrrn4, Lrp4, Ltbp4, Luzp1, Mafg, Manf, Map7d1, Mapkapk2, Matn4, Mbd1, Mef2a, Mettl24, Mex3b, Mfap2, Mfap4, Mis12, Mkks, Mlf2, Mgat2, Morc4, Mrc1, Mrpl18, Mrpl45,
Mrps18a, Mrps6, Mrtfa, Msln, Mta2, Psap, Muc1, Muc16, Myl9, Naa16, Nfe2l1, Nos3, Npc1, Npr3, Nr1d1, Nr1h3, Nt5dc2, Nudt21, Nudt3, Nutf2, Oplah, Ormdl3, P3h3, P4hb, Pamr1,
Pank3, Pcdh17, Pdpk1, Pecam1, Pfdn1, Phax, Phb1, Phf10, Phlda3, Pkn2, Pkp4, Plcxd3, Plec, Plin3, Pmepa1, Poglut3, Ppp1ca, Ppp1r14c, Ppp4c, Pprc1, Prex1, Prg4, Pkd1, Prmt5, Psma4,
Psmc5, Psmd8, Pum1, Pus7, Rab32, Rabac1, Rabggtb, Ranbp9, Rapgef5, Rasip1, Rasl11a, Rb1cc1, Rbmxl2, Rbp1, Rdh11, Reg3g, Rhog, Rin2, Rnf125, Rnf167, Rnf216, Rock2, Rpl18, RPS4XP3, Rras,
Rras2, S1pr1, Samd12, Scoc, Scube2, Selenok, Selenon, Serpinh1, Sertad2, Sfmbt2, Sfrp2, Sftpb, Sh3gl3, Shank3, Skic2, Slc29a1, Slc38a5, Slc4a2, Slc61a1, Smagp, Smarcc1, Sp3, Spns1, Add1, Ssr2,
St3gal2, Stard10, Stbd1, Stip1, Stk16, Stk33, Swi5, Synm, Tagln, Tanc1, Tecr, Tex11, Tfec, Tgfb3, Thbs3, Tie1, Timm13, Tk2, Tmc6, Tnfrsf25, Tns2, Tnxb, Tppp3, Traf2, Tspan4,
Ube2c, Ube2l6, Ube2s, Ubn1, Ubxn1, Upk3b, Uso1, Usp12, Vasp, Vcp, Wwtr1, Xist, Xtbd1, Zbed4, Zc3h11a, Zc3h15, Zcchc24, Zfpm2, Zkscan3, Zmym1, Znfx1

Study: GSE47425
